Gene set: BRD-K21047238
Species: Homo sapiens
Database: Harmonizome dataset LINCS L1000 CMAP Chemical Perturbation Consensus Signatures
Set type: small molecule perturbation
Association: gene-small molecule associations by differential expression of gene following small molecule perturbation
Measurement: gene expression by L1000 assay

Increased expression (8):
HMGB1, H2AZ2, KANSL1L, MPDZ, ZNF532, RNF146, TUSC3, DIXDC1

Decreased expression (6):
PSMD2, HOOK2, DMWD, STUB1, RAB3B, KCNH2
